# CRCGN016_MCF10A.WT.HP_24H:M20

Organism: Homo sapiens
Source: Harmonizome dataset Carcinogenome Chemical Perturbation Carcinogenicity Signatures
Set type: small molecule perturbation
Association: gene-small molecule perturbation associations by differential expression of gene following small molecule perturbation
Measurement: gene expression by L1000 assay

ITE 34.23 um perturbation at 24 h in MCF10A.WT.HP (Carcinogenome)

Increased expression (13):
- ADGRE5 (adhesion G protein-coupled receptor E5)
- HBA1 (hemoglobin subunit alpha 1)
- SSBP2 (single stranded DNA binding protein 2)
- FKBP14 (FKBP prolyl isomerase 14)
- FGFR4 (fibroblast growth factor receptor 4)
- CCNA1 (cyclin A1)
- TIPARP (TCDD inducible poly(ADP-ribose) polymerase)
- IL1B (interleukin 1 beta)
- APBB2 (amyloid beta precursor protein binding family B member 2)
- ID2 (inhibitor of DNA binding 2)
- SMAD3 (SMAD family member 3)
- GPATCH8 (G-patch domain containing 8)
- ST3GAL5 (ST3 beta-galactoside alpha-2,3-sialyltransferase 5)

Decreased expression (16):
- DSG2 (desmoglein 2)
- DNM1L (dynamin 1L)
- SGK1 (serum/glucocorticoid regulated kinase 1)
- GDF15 (growth differentiation factor 15)
- UFM1 (ubiquitin fold modifier 1)
- BAD (BCL2 associated agonist of cell death)
- KRT14 (keratin 14)
- YARS2 (tyrosyl-tRNA synthetase 2)
- TENT4A (terminal nucleotidyltransferase 4A)
- OXA1L (OXA1L mitochondrial inner membrane insertase)
- MYO9A (myosin IXA)
- IQSEC2 (IQ motif and Sec7 domain ArfGEF 2)
- TRPM2 (transient receptor potential cation channel subfamily M member 2)
- ATP8B2 (ATPase phospholipid transporting 8B2)
- IRX4 (iroquois homeobox 4)
- SLC22A1 (solute carrier family 22 member 1)
